# BD-58-PW57_1uM

Organism: Homo sapiens
Source: Harmonizome dataset NIBR DRUG-seq U2OS MoA Box Gene Expression Profiles
Set type: drug perturbation
Association: gene-drug perturbation associations by differential expression of gene following drug perturbation
Measurement: gene expression by RNA-seq

Dose=1uM, Carbonyl Cyanide m-Chlorophenyl Hydrazone (Novartis, 2603)

Increased expression (2):
MYL2, DRC7

Decreased expression (1):
PRKAB2

Link: https://pubchem.ncbi.nlm.nih.gov/compound/2603
